Etoposide-100 mg/kg in Corn Oil-Rat-Bone marrow-0.25d
Rattus norvegicus, Enrichr library DrugMatrix

Set type: genes differentially expressed in rat or human cells and tissues after a compound
Resource: https://ntp.niehs.nih.gov/drugmatrix/

Up-regulated or higher (290):
Smim14, Acta2, Ucp2, Plbd1, Psmd13, Emb, Fbxo9, Ogfrl1, Cpeb4, Pycard, Capg, Bpgm, Rpl6, Adgre5, Mmp2, Rps11, Cxcl12, Ppp1r18, Fcnb, Btg2, Rapsn, Rgr, Map2k5, Amfr, Smox,
Lcp1, Sert1, Triobp, Apoe, Tbc1d2b, Urah, Oasl, Lrg1, Anxa1, Gpnmb, LOC120102456, Jun, Gpsm3, Fermt3, Furin, Cnp, Bcas2, Cotl1, Tyrobp, Ceacam1, Abtb1, Cmtm7, Il1b, Tacr1, Khk,
Sparc, Dnase1l3, Cnn2, Tmcc2, Stk10, Isca1, Psmd4, Dgat2, Psmb10, Slc6a18, Ctsh, Prf1, Psenen, Mpp1, Rsad2, Sh3bgrl3, Hcfc1r1, Scn4a, Msrb1, Smco4, Smap2, Cox17, Lcn2, Akt2, Vsir,
Itm2c, Fabp4, C1qa, S100a9, Mkrn1, Map4k2, Ralb, Jchain, Dhrs1, Pitpnm1, Gss, Il16, Bloc1s2, Hmox1, Churc1, Tpm2, Copb2, Rhoc, Wdr1, Prex1, Git2, Hemgn, Bri3, LOC366772, Arhgdib,
Hspa5, Hp, Pglyrp1, Gabarap, Pklr, Tnip1, Nptxr, Cox7a2l, Naaa, Bag6, Ptprj, Atp6v0b, Gripap1, Isg20l1, Nlgn2, Sft2d1, LOC100910973, Ddx27, Csde1, RT1-DMb, Degs1, Creg1, Cd63, Gadd45a, Rai14,
Prr13, Glod5, Hal, Ppp1ca, Septin1, Cstb, Fcna, Unc93b1, Bud31, Ptp4a3, Mgst1, Rtl8a, Pgam1, Cndp1, Cebpd, Itgb2, Macir, Vps36, Cd53, Vim, Atosb, Lamtor2, Orm1, Asic3, Septin9,
Mob1a, Atp6v1a, Mob2, Tbca, Chst12, Mgat3, Dpp7, Rassf5, Tnc, Cnot8, Fam89b, Erp29, Spic, Hck, Cd74, Pts, Rab5if, Arrb2, Sdcbp, Ctsf, Ostf1, Hspa8, Slc7a7, Slc16a3, Fth1,
Gda, Orai1, Ccni, Serp1, Pecr, Gbe1, Arhgef18, Lsp1, Rnf10, Ypel3, Prg2, Med10, Septin5, Zfp36, Mrpl45, Tomm22, Copz1, Mmp9, Exoc3l4, Popdc2, Cpne3, Dynll1, Emc6, Limd2, Bach1,
Asns, Lamtor4, Slpi, Ctdsp1, Pik3cd, Plac8, Syk, Alox15, Capn15, Taldo1, Fcf1, Bnip3l, Rasgrp2, Cdc42ep3, Mag, Atp1b1, Ccn2, Son, Coxfa4l3, Adora3, Vcam1, Dennd5a, Lgals3, Lyl1, Apoa1,
Rnase3, Pip4k2a, Ccng1, LOC120101643, Ehd1, Gnb1, Lrba, Tmem134, Rab11a, Manf, Ptpn18, Hopx, Nkg7, Notch2, Tnfsf12, Stat3, Gsr, Tagln, Alox5ap, Sqor, Card19, Npc2, Stmp1, Farsb, Fkbp11,
Grn, Mgmt, Dennd4b, Wbp2, Rhog, Id3, Skap2, Myadm, Flna, Mat2b, Cib1, Polr2g, Cdr2, Rmnd5a, Arpc1a, Fgl2, B3GNT1, Cops9, Zmat2, RT1-Da, Fcmr, Txnip, LOC498277, Banf1, Klf6,
Nomo1, Ccl6, Hip1r, Papss1, Ibsp, Ripk3, Prelid1, G0s2, Hrg, Tprg1l, Fmnl1, Glmp, Eif3g, Akr1a1, Snx3

Down-regulated or lower (310):
Abcb10, Abcb6, Actl6a, Acyp1, Afg3l2, Ahcy, Alad, Alas2, Als2cl, Ankrd13c, Anp32e, Ap2m1, Arf5, Arhgap11a, Arhgef12, Atad2, Atp5f1a, Atp5f1c, Atp5mc1, Atp5mc2, Atp5mc3, Atp5pb, Aurkb, Babam2, Brd7,
Btf3, Bzw1, C17h6orf62-ps1, C1qbp, Ca2, Calm2, Calm3, Casp2, Ccna2, Ccne1, Cd36, Cd48, Cdc45, Cdca4, Cdca8, Cdh1, Cdk1, Cdkn2c, Ceacam9, Cenpt, Cfl1, Cited4, Ckap5, Clns1a, Cltc,
Cmpk1, Cnot10, Cnot9, Cops4, Cops6, Coq3, Cox7b, Cs, Csrp1, Ctbp1, Cyb5a, Cycs, Cyp1a1, Dek, Dnajc9, Dnd1, Dnmt1, Dot1l, Dscc1, Dusp7, Dut, Eif2s1, Eif2s2, Eif4a1, Eif5,
Eif5b-ps1, Eri1, Esd, Espl1, Exosc7, Fads1, Fam117a, Fam174a, Fam76a, Fancd2, Fbxo7, Fbxw5, Fech, Fen1, Fgf9, Fn3k, Gars1, Gclc, Gdi2, Gemin2, Gins1, Gpha2, Guk1, Gusb, Gypc,
H1f0, H2ax, H2az2, Hadhb, Haus4, Hdac1, Hipk1, Hk1, Hmbs, Hmga2, Hmgb2, Hmgn1, Hnrnpa1, Hnrnpf, Hnrnpk, Hnrnpm, Hp1bp3, Hprt1, Hspe1, Igfbp5, Immt, Incenp, Inpp5b, Ints13, Iqgap3,
Jade1, Kat2b, Katnbl1, Kcna2, Kcnn4, Kel, Kgd4, Kif15, Kifc1, Pnp, Kntc1, Lage3, Lbr, Ldhal1, Lgals3bp, Lig1, Lig4, Lmo4, LOC685548, Lyz2, Lzts2, Macroh2a1, Mcm4, Mcm5, Mdc1,
Mdh2, Mier1, Minpp1, Mki67, Mmp14, Mpst, Mrpl28, Mrps5, Msh2, Muc17, Mxd3, Mybl2, Myh9, Nap1l4, Ncapd2, Ncaph2, Ndufa5, Nedd8, Net1, Nipsnap3a, Nnt, Npm1, Nup107, Nup155, Nup210,
Nxt1, Orc6, Pabir1, Pacc1, Pcbp1, Pck2, Pcna, Pdcd6ip, Pdia3, Pgap6, Phb2, Pias1, Pkib, Pmpca, Pola2, Pole, Pole4, Ppp1cc, Ppp1r9b, Prc1, Prdx1, Prdx2, Prdx4, Prim1, Prkag1,
Prkar2a, Prph, Prps1, Psma4, Psma5, Psma6, Psmc2, Psmd3, Ptpa, Racgap1, Rack1, Raly, Ran, Rb1, Rbbp6, Rbbp7, Rbis, Rbm10, Rbm8a, RBMXRT, Rere, Rfc3, Rfwd3, RGD1561181, RGD1563521,
RGD1564906, Rnf187, Rnps1, Rpl10, Rpl10a, Rpl12, Rpl23, Rpl29, Rpl32, Rps10, Rps15, Rps17, Rps3a, Rps5, Rps6, Rps8, Rpsa, Rrm1, Rrp7a, S100a4, Sec11a, Selenof, Sephs1, Serbp1, Serf2,
Sf3b3, Sfpq, Slc25a3, Slc4a1, Slc7a12, Smad5, Smc3, Snrnp27, Snrpb, Snrpel1, Snx5, Sod1, Srsf5, Steap3, Stmn1, Stradb, Supt16h, Swi5, Tardbp, Tbce, Tcf19, Tcp1, Tfam, Tfdp1, Tfrc,
Thada, Timm23, Tjp2, Tln2, Tmed2, Tmem14c, Tmpo, Tollip, Top1, Topbp1, Tpt1, Trim27, Trim28, Trir, Tuba1b, Tubb4b, Tubb5, Txn1, Uba2, Ube2b, Ubr7, Urod, Usp1, Usp14, Usp33,
Vdac3, Vps51, Wapl, Wscd1, Xpo1, Xpo7, Ypel4, Zc3h15-ps3, Zfp36l2, Zfyve21
